Silenced gene: SLC17A5
Species: Homo sapiens
Database: CM4AI KOLF21J CRISPRi Gene Perturbation Atlas, Harmonizome

Up-regulated genes (226):
AFM, AGTRAP, AIF1, AKAP9, ALB, ALDH8A1, ALX4, ANKRD34A, APOA5, AQP4, ATP6V0D2, AURKB, BFSP2, C1orf202, C2CD4A, C2CD4B, C2CD4D, C3, C3orf18, CA12, CABCOCO1, CAD, CAMLG, CAMSAP2, CARD18,
CC2D2B, CCDC177, CD14, CD177, CD274, CD34, CD52, CDK8, CDKN2A, CEMP1, CGGBP1, CHRM4, CIITA, CIMIP2B, CIMIP2C, CLDN16, CLSPN, CMTM7, CREB1, CRH, CRTAP, CRYGA, CTRC, CYP4A22, DAO,
DCTD, DDR1, DHODH, DNMT1, DRC1, DUOX2, DUSP2, EML6, ENPP3, EPHX2, ERAP2, FADS1, FAIM2, FCHO1, FGF19, FGF21, FGF9, FRK, GAGE10, GALNTL5, GATA1, GC, GCNT3, GFI1B, GHRH,
GPR151, GPR20, GPR21, GPR78, GSC, GSDMC, H2AC11, H2BC1, HECTD4, HNF4A, HSPB7, IKZF4, IL1R1, INSRR, IQGAP2, IRF7, IRF8, ISL2, ISLR2, IZUMO1, KCNRG, KCNT2, KLHL35, KXD1, LGALS12,
LGSN, LIPK, LORICRIN, LRP1B, LRRC14B, LRRC74B, LRRFIP2, LTF, LY6G6D, LY96, LYL1, MAEL, MEFV, MEOX1, METTL15, MFSD12, MILR1, MLC1, MRPL52, MS4A4A, MS4A5, MSMP, MTBP, MUC5B, MUSTN1,
MYOT, NEIL3, NEURL4, NGB, NHLH1, NIPA2, NIPAL4, NRSN1, NUMBL, NXPH4, OLAH, OR4M2, OXCT2, PATL2, PAX3, PBLD, PCDHB6, PDCL2, PDE1B, PDE6H, PF4V1, PGR, PITHD1, PLAUR, PLEKHG7,
PLK1, PMCH, PMS1, PNLDC1, PROX2, PRR15, PTH1R, PTPN22, PTRH1, RAB30, RAMP2, RCN2, RLBP1, RNASEH1, RRAD, RRBP1, SCG3, SCGB3A1, SCN2B, SCN3A, SEC14L4, SERINC4, SFPQ, SHISA8, SIRPB1,
SIRPG, SLC16A5, SLC26A1, SLC39A8, SLC6A1, SLC6A13, SLCO2B1, SLITRK1, SMIM17, SMIM23, SOWAHA, SOWAHB, SPDEF, SPMAP2, SPRING1, STX11, STX4, SULT1C4, SUMF1, SYT5, TAS1R1, TCF19, TDRD9, THRA, THSD8,
TLR6, TMEM132E, TMEM86B, TMPPE, TMTC4, TRIM31, TRIO, TRPM1, TSNARE1, TSPAN19, TSPAN32, TTC13, UBE2K, ULBP1, USP30, UTS2, VAMP1, WAPL, WDR55, WWP2, XPO4, ZBTB10, ZC3H12B, ZCCHC12, ZFP92,
ZNF337
